CRCGN016_MCF10A.WT.HP_24H:E07
Homo sapiens, Harmonizome dataset Carcinogenome Chemical Perturbation Carcinogenicity Signatures

3,3'-dimethylbenzidine.2hcl 101.98 um perturbation at 24 h in MCF10A.WT.HP (Carcinogenome)

Set type: small molecule perturbation
Association: gene-small molecule perturbation associations by differential expression of gene following small molecule perturbation
Measurement: gene expression by L1000 assay

Increased expression (29):
- ABCC5 (ATP binding cassette subfamily C member 5)
- COMP (cartilage oligomeric matrix protein)
- TLR4 (toll like receptor 4)
- AGR2 (anterior gradient 2, protein disulphide isomerase family member)
- SPAG4 (sperm associated antigen 4)
- RRS1 (regulator of ribosome synthesis 1)
- CXCR4 (C-X-C motif chemokine receptor 4)
- ACLY (ATP citrate lyase)
- MAMLD1 (mastermind like domain containing 1)
- CNRIP1 (cannabinoid receptor interacting protein 1)
- LYN (LYN proto-oncogene, Src family tyrosine kinase)
- ANO10 (anoctamin 10)
- SLC25A13 (solute carrier family 25 member 13)
- STK10 (serine/threonine kinase 10)
- PAQR3 (progestin and adipoQ receptor family member 3)
- PANK2 (pantothenate kinase 2)
- FBXO11 (F-box protein 11)
- AP1S2 (adaptor related protein complex 1 subunit sigma 2)
- SLC35F5 (solute carrier family 35 member F5)
- C3AR1 (complement C3a receptor 1)
- ZNF492 (zinc finger protein 492)
- CADM1 (cell adhesion molecule 1)
- NAALADL1 (N-acetylated alpha-linked acidic dipeptidase like 1)
- THUMPD2 (THUMP domain 2 tRNA and snRNA guanosine methyltransferase)
- ZSCAN16 (zinc finger and SCAN domain containing 16)
- MAPK9 (mitogen-activated protein kinase 9)
- NUDT19 (nudix hydrolase 19)
- PPP4R3B (protein phosphatase 4 regulatory subunit 3B)
- FSD1 (fibronectin type III and SPRY domain containing 1)

Decreased expression (23):
- HMG20B (high mobility group 20B)
- RNF167 (ring finger protein 167)
- HACD3 (3-hydroxyacyl-CoA dehydratase 3)
- PSMB8 (proteasome 20S subunit beta 8)
- TLCD3A (TLC domain containing 3A)
- SORBS3 (sorbin and SH3 domain containing 3)
- MELK (maternal embryonic leucine zipper kinase)
- GDF15 (growth differentiation factor 15)
- KRT14 (keratin 14)
- TLK2 (tousled like kinase 2)
- RXYLT1 (ribitol xylosyltransferase 1)
- NGRN (neugrin, neurite outgrowth associated)
- ZNF646 (zinc finger protein 646)
- CIAPIN1 (cytokine induced apoptosis inhibitor 1)
- CD81 (CD81 molecule)
- ANKRD10 (ankyrin repeat domain 10)
- PCCB (propionyl-CoA carboxylase subunit beta)
- CRYBG1 (crystallin beta-gamma domain containing 1)
- TCF15 (transcription factor 15)
- CCL22 (C-C motif chemokine ligand 22)
- BBC3 (BCL2 binding component 3)
- TRIP10 (thyroid hormone receptor interactor 10)
- SETD1A (SET domain containing 1A, histone lysine methyltransferase)
